Organism: Homo sapiens
Source: Enrichr library LINCS L1000 Chem Pert
Set type: genes differentially expressed after treatment with a drug or compound
Resource: https://clue.io/

Up-regulated or higher (105):
- ABCA5 (ATP binding cassette subfamily A member 5)
- ACAA2 (acetyl-CoA acyltransferase 2)
- ACSBG1 (acyl-CoA synthetase bubblegum family member 1)
- ALDH3B2 (aldehyde dehydrogenase 3 family member B2)
- ALDH7A1 (aldehyde dehydrogenase 7 family member A1)
- AP3B1 (adaptor related protein complex 3 subunit beta 1)
- ARL6IP4 (ARF like GTPase 6 interacting protein 4)
- ASAP2 (ArfGAP with SH3 domain, ankyrin repeat and PH domain 2)
- ATP2A3 (ATPase sarcoplasmic/endoplasmic reticulum Ca2+ transporting 3)
- BFSP1 (beaded filament structural protein 1)
- BMP3 (bone morphogenetic protein 3)
- CAPN10 (calpain 10)
- CAPRIN1 (cell cycle associated protein 1)
- CAST (calpastatin)
- CCKAR (cholecystokinin A receptor)
- CCND1 (cyclin D1)
- CEP57 (centrosomal protein 57)
- CHML (CHM like Rab escort protein)
- CLCNKB (chloride voltage-gated channel Kb)
- COPS7B (COP9 signalosome subunit 7B)
- CPSF4 (cleavage and polyadenylation specific factor 4)
- CRBN (cereblon)
- CXCR4 (C-X-C motif chemokine receptor 4)
- DLEC1 (DLEC1 cilia and flagella associated protein)
- DTNA (dystrobrevin alpha)
- DTX2 (deltex E3 ubiquitin ligase 2)
- DYNC1LI2 (dynein cytoplasmic 1 light intermediate chain 2)
- ENDOU (endonuclease, poly(U) specific)
- GAPDH (glyceraldehyde-3-phosphate dehydrogenase)
- H1-10 (H1.10 linker histone)
- HACL2 (2-hydroxyacyl-CoA lyase 2)
- HAVCR1 (hepatitis A virus cellular receptor 1)
- HTR3A (5-hydroxytryptamine receptor 3A)
- ID4 (inhibitor of DNA binding 4)
- IDH3A (isocitrate dehydrogenase (NAD(+)) 3 catalytic subunit alpha)
- IFT22 (intraflagellar transport 22)
- IGHM (immunoglobulin heavy constant mu)
- IL17RC (interleukin 17 receptor C)
- IL22RA1 (interleukin 22 receptor subunit alpha 1)
- IL6ST (interleukin 6 cytokine family signal transducer)
- INF2 (inverted formin 2)
- ING1 (inhibitor of growth family member 1)
- INHBE (inhibin subunit beta E)
- IPO9 (importin 9)
- IRS4 (insulin receptor substrate 4)
- ITCH (itchy E3 ubiquitin protein ligase)
- ITGA2 (integrin subunit alpha 2)
- ITGA5 (integrin subunit alpha 5)
- ITGA6 (integrin subunit alpha 6)
- ITGB4 (integrin subunit beta 4)
- ITGBL1 (integrin subunit beta like 1)
- KDM3A (lysine demethylase 3A)
- KLF9 (KLF transcription factor 9)
- KNG1 (kininogen 1)
- MIIP (migration and invasion inhibitory protein)
- MOG (myelin oligodendrocyte glycoprotein)
- MTMR1 (myotubularin related protein 1)
- MVB12B (multivesicular body subunit 12B)
- NEU2 (neuraminidase 2)
- NOX4 (NADPH oxidase 4)
- NPAS1 (neuronal PAS domain protein 1)
- NPAS2 (neuronal PAS domain protein 2)
- NPR2 (natriuretic peptide receptor 2)
- NPRL3 (NPR3 like, GATOR1 complex subunit)
- NR0B2 (nuclear receptor subfamily 0 group B member 2)
- NR2E3 (nuclear receptor subfamily 2 group E member 3)
- NRF1 (nuclear respiratory factor 1)
- NRIP3 (nuclear receptor interacting protein 3)
- NRXN2 (neurexin 2)
- P2RY13 (purinergic receptor P2Y13)
- P2RY14 (purinergic receptor P2Y14)
- P2RY2 (purinergic receptor P2Y2)
- PATJ (PATJ crumbs cell polarity complex component)
- PIN1P1 (peptidylprolyl cis/trans isomerase, NIMA-interacting 1 pseudogene 1)
- PPFIBP1 (PPFIB scaffold protein 1)
- PPP1R14B (protein phosphatase 1 regulatory inhibitor subunit 14B)
- PRNP (prion protein (Kanno blood group))
- PSMD10 (proteasome 26S subunit, non-ATPase 10)
- PTK2B (protein tyrosine kinase 2 beta)
- PTMA (prothymosin alpha)
- PYGL (glycogen phosphorylase L)
- QKI (QKI, KH domain containing RNA binding)
- RBCK1 (RANBP2-type and C3HC4-type zinc finger containing 1)
- RETSAT (retinol saturase)
- RIPOR1 (RHO family interacting cell polarization regulator 1)
- RTN3 (reticulon 3)
- SOS2 (SOS Ras/Rho guanine nucleotide exchange factor 2)
- SRCAP (Snf2 related CREBBP activator protein)
- SULT1E1 (sulfotransferase family 1E member 1)
- TAF6 (TATA-box binding protein associated factor 6)
- TANC2 (tetratricopeptide repeat, ankyrin repeat and coiled-coil containing 2)
- TAX1BP1 (Tax1 binding protein 1)
- TBC1D1 (TBC1 domain family member 1)
- TM4SF1 (transmembrane 4 L six family member 1)
- UBR7 (ubiquitin protein ligase E3 component n-recognin 7)
- UCP3 (uncoupling protein 3)
- WASHC3 (WASH complex subunit 3)
- WSB1 (WD repeat and SOCS box containing 1)
- XK (X-linked Kx blood group antigen, Kell and VPS13A binding protein)
- ZNF132 (zinc finger protein 132)
- ZNF148 (zinc finger protein 148)
- ZNF821 (zinc finger protein 821)
- ZNF83 (zinc finger protein 83)
- ZWINT (ZW10 interacting kinetochore protein)
- ZXDB (zinc finger X-linked duplicated B)

Down-regulated or lower (70):
- ABCA2 (ATP binding cassette subfamily A member 2)
- ABCD1 (ATP binding cassette subfamily D member 1)
- AHNAK (AHNAK nucleoprotein)
- ALDOA (aldolase, fructose-bisphosphate A)
- APOC4 (apolipoprotein C4)
- ARHGAP25 (Rho GTPase activating protein 25)
- ASGR2 (asialoglycoprotein receptor 2)
- ATP2B2 (ATPase plasma membrane Ca2+ transporting 2)
- ATXN7L1 (ataxin 7 like 1)
- AURKA (aurora kinase A)
- BIN1 (bridging integrator 1)
- BLCAP (BLCAP apoptosis inducing factor)
- BRCA2 (BRCA2 DNA repair associated)
- BTC (betacellulin)
- CARTPT (CART prepropeptide)
- CASP3 (caspase 3)
- CD320 (CD320 molecule)
- CDC14B (cell division cycle 14B)
- CDC45 (cell division cycle 45)
- CEACAM5 (CEA cell adhesion molecule 5)
- CLDN18 (claudin 18)
- CLEC1B (C-type lectin domain family 1 member B)
- CPNE1 (copine 1)
- DHRS2 (dehydrogenase/reductase 2)
- DHRS9 (dehydrogenase/reductase 9)
- DNAJC4 (DnaJ heat shock protein family (Hsp40) member C4)
- DNPH1 (2'-deoxynucleoside 5'-phosphate N-hydrolase 1)
- DPY19L2P2 (DPY19L2 pseudogene 2)
- DRD3 (dopamine receptor D3)
- DYNC2LI1 (dynein cytoplasmic 2 light intermediate chain 1)
- ESS2 (ess-2 spliceosome associated protein)
- FAM120A (family with sequence similarity 120 member A)
- FERMT2 (FERM domain containing kindlin 2)
- FKBP4 (FKBP prolyl isomerase 4)
- GDI2 (GDP dissociation inhibitor 2)
- H3C8 (H3 clustered histone 8)
- HEBP1 (heme binding protein 1)
- HLF (HLF transcription factor, PAR bZIP family member)
- HNRNPU (heterogeneous nuclear ribonucleoprotein U)
- HOXD12 (homeobox D12)
- HTRA1 (HtrA serine peptidase 1)
- KDSR (3-ketodihydrosphingosine reductase)
- KNOP1 (lysine rich nucleolar protein 1)
- LINC01565 (long independently transcribed non-coding RNA 1565)
- MAN2B1 (mannosidase alpha class 2B member 1)
- MMP1 (matrix metallopeptidase 1)
- OPCML (opioid binding protein/cell adhesion molecule like)
- PLEKHH3 (pleckstrin homology, MyTH4 and FERM domain containing H3)
- POLR1HASP (POLR1H antisense, pseudogene)
- PSME2 (proteasome activator subunit 2)
- PTPN6 (protein tyrosine phosphatase non-receptor type 6)
- PVRIG (PVR related immunoglobulin domain containing)
- SESN1 (sestrin 1)
- SLC27A3 (solute carrier family 27 member 3)
- TBC1D31 (TBC1 domain family member 31)
- TIMM17B (translocase of inner mitochondrial membrane 17B)
- TMEM267 (transmembrane protein 267)
- TMEM8B (transmembrane protein 8B)
- ZNF839 (zinc finger protein 839)
- ZNF84 (zinc finger protein 84)
- ZNF93 (zinc finger protein 93)
- ZNHIT1 (zinc finger HIT-type containing 1)
- ZNRF4 (zinc and ring finger 4)
- ZP2 (zona pellucida glycoprotein 2)
- ZPBP (zona pellucida binding protein)
- ZRSR2 (zinc finger CCCH-type, RNA binding motif and serine/arginine rich 2)
- ZSCAN12 (zinc finger and SCAN domain containing 12)
- ZSCAN16 (zinc finger and SCAN domain containing 16)
- ZYX (zyxin)
- ZZEF1 (zinc finger ZZ-type and EF-hand domain containing 1)

Gene list: CPC006 RKO 6H-BRD-K43620258-80.0
